Gene list: ACOX1
Species: Homo sapiens
Database: Harmonizome dataset LINCS L1000 CMAP CRISPR Knockout Consensus Signatures
Description: acyl-CoA oxidase 1, palmitoyl. The protein encoded by this gene is the first enzyme of the fatty acid beta-oxidation pathway, which catalyzes the desaturation of acyl-CoAs to 2-trans-enoyl-CoAs. It donates electrons directly to molecular oxygen, thereby producing hydrogen peroxide. Defects in this gene result in pseudoneonatal adrenoleukodystrophy, a disease that is characterized by accumulation of very long chain fatty acids. Alternatively spliced transcript variants encoding different isoforms have been identified. [provided by RefSeq, Jul 2008] (NCBI Entrez Gene Database, 51)
Link: https://ncbi.nlm.nih.gov/gene/51
Set type: gene perturbation
Association: gene-gene associations by differential expression of gene A following perturbation of gene B
Measurement: gene expression by L1000 assay

Increased expression (250):
BEX1, OLFM1, SNAP25, IGFBP5, RGS5, CEBPA, CHGB, PPP1R13B, C7, NEFM, ADGRL2, STMN2, CXCL12, NAV2, TFF3, XPO7, MGP, SCG5, SFRP1, RPS4Y1, PEG10, SPINK1, SETBP1, GATM, PCP4,
ADCY9, CPE, EMP2, ACKR1, RET, PEG3, SGCE, GNG11, PKIA, CADM1, L1CAM, FCGBP, MAOA, PDGFD, GREB1, TGFBR3, CD93, OLFM4, PBX1, DHRS2, ASS1, NEFH, TFF1, SOBP, SLC7A1,
TMEM176B, CTNNAL1, ABAT, FBLN1, PBX3, ARHGEF10, ZMIZ1, CRISPLD2, COL14A1, LYZ, FRS2, LAMP5, FBP1, PTCH1, CRABP1, LCP1, AOPEP, FKBP1B, TLCD3A, PDE1A, DLK1, PTGER4, VWF, IGFBP4, OGN,
ZW10, PTGIS, ENOPH1, SLC25A13, APOLD1, C2CD5, GSTM3, OLFML2A, THSD7A, TSPYL5, FOXF1, MEN1, DPYD, NPTX2, CYP1B1, RBM47, ABCC3, OXA1L, PRKDC, MID1, CLU, SLC4A4, RTN1, DKK3, RELN,
C14orf132, HNRNPD, PPP1R3C, VCL, NCAM1, SPARCL1, MATN2, LGALS13, SEC24D, DDAH1, ACTG2, IRS1, SCUBE2, SPON2, TPCN1, MYBL1, FABP1, NECTIN3, NELL1, MAB21L1, TRMT5, ADGRG6, ALDH1A2, FBLN2, CALCA,
NFIB, ARL6IP1, PRRC2C, CPS1, INA, GOLGA8A, INSR, SRM, ADIRF, PCSK1, XK, ALDH1A3, C1R, MTUS1, SHOX2, LAMB1, TMT1A, AP3B2, COL15A1, DES, TSFM, APLP2, DIPK1A, DZIP1, ARID4A,
SOAT1, LAMC1, DNAJA3, RNPS1, PLIN2, GNE, PER3, KCNJ2, KCTD12, AOX1, ARHGAP32, FBXO21, AKR7A2, CHN2, KIF11, BCAT2, KCNK3, NOVA1, LHFPL6, CEP15, RAMP3, MGLL, POGLUT2, NEUROD1, COL6A3,
IL1R1, ANK2, CDH1, HSD17B2, DMD, COQ2, ZNF423, HNRNPA1, PUDP, HMGB2, ASAP1, TMEM255A, ITGB2, THY1, TBC1D9, BACE1, PDGFA, GLA, NUCLEOLIN, EFNB2, FABP5, NR2F2, TNS3, DMBT1, PLCB4,
PCDH17, HMGCS1, MYH11, GAP43, MAPKAPK5, BST2, ENPP2, TAC1, PLPP1, LGALS4, COLEC11, COLEC12, NFASC, CTSC, ZCCHC24, SLCO3A1, SDC2, GPC3, NPY, PLLP, SPINK5, ATP1A1, CDH6, CPVL, SLC43A3,
CD40, THBS4, APOC2, CHMP4A, MXRA5, HNRNPDL, SELE, A2M, PPP2R2B, MT1E, DEFA5, CFD, SMS, ZCCHC14, CRYBG3, ROBO1, KANK2, SGCG, PIPOX, HELLS, HNMT, ZBTB10, CP, SLC35G2, SLC39A6

Decreased expression (249):
MAP7, CHP1, AKR1C3, INHBA, LTF, ARPP19, MNAT1, CIAO3, MMP11, CLC, MYB, CD59, HOXB7, CXCL10, ISG20, SLC1A1, SLC15A2, TNFSF4, POSTN, H1-2, SPON1, S100A9, H2BC12, CXCL11, PRAME,
TSPAN13, COL11A1, TSC22D1, BEX4, BAALC, H2AC6, C1QTNF3, TNFSF10, CASP10, SHC1, GABRP, ABHD4, COL10A1, LAMC2, BTG3, AMDHD2, TFDP2, ACOT13, HOXB2, YPEL5, TPSAB1, MMP1, GSTO1, CLDN7, IFIT1,
KRT18, MPO, IFI35, SLC27A2, MERTK, ALDH5A1, RB1, S100A12, IFITM1, RGS1, ICA1, GUCY1A1, GADD45A, IFIT3, RTP4, ECI2, XIC, CPA3, BBOX1, BCL2A1, CD52, NME4, TMEM14A, GRB7, SAT1,
CD9, NFAT5, ATP5F1C, TRIB3, AEBP1, NPR3, QRSL1, UFD1, MME, TFEC, CD58, SERPINA1, COPE, RSAD2, TXNDC9, IL15RA, SELL, MALL, TCTA, SCGB1A1, LRRC15, CLDND1, COMP, PHYH, PSMA6,
SLC26A2, EAF2, KLK5, ASNS, USP18, SLC7A7, STEAP1, SLC44A4, CD34, SIRT3, SCRG1, DUSP2, IGLL1, COMT, RCN2, CD48, NNMT, SOD2, UXS1, EPCAM, TRAF3IP2, BTG1, S100A8, DAPK1, SIK1,
UBE2L6, KRT81, CHMP5, DCUN1D4, MRPL40, CYFIP1, RHOC, COPS2, MPHOSPH8, S100P, TNNT1, KLK10, FGGY, RGCC, PSAP, DNASE2, APOBEC3C, MMP9, EGFL7, BIK, STK26, ITM2C, ANO3, C5AR1, CSTA,
EVI2A, CCL8, MLLT11, HTATIP2, CDCA4, MICAL2, OPTN, PRG2, CD69, CAPRIN1, RIGI, GALNT3, CNIH4, NFKBIA, BLVRB, PCCB, ORC4, TGFB1, FXYD5, CHMP1B, CLIC3, CDKN1A, TPD52L1, SNX10, MBOAT7,
CLIC5, HAPLN1, SORT1, RIPK2, CSTB, PERP, UQCRH, RHOB, GRK2, PPBP, COMMD3, COX7A2L, DLEU1, NQO1, BPI, SMYD3, ACP6, KLK6, NDFIP1, RPP38, CTSS, CD74, TNFAIP3, S1PR4, TLR2,
PIP5K1B, LGALS2, CLDN3, MAGEA3, KRT5, MMP7, BSG, TCEAL9, FNDC3B, IER3, GREM1, GZMB, ZNF184, VPS37B, CD163, RETREG1, IFT20, GSTP1, DHRS7, ACYP2, SCGB2A1, WDR41, PROM1, APOBEC3B, CST7,
HACD1, ELF3, APOBEC3A, GPSM3, FPR1, IL1B, TRIM38, UBE2E1, PDCD10, FKBP14, CEACAM6, POLR2D, RUNX1, ZNF264, IRF4, ZNF277, ACP5, ERAP2, MYO5C, KDELR3, HSPA6, DOCK4, CASP8, CEL
